Gene set: APTO-253_NCI-H1573
Species: Homo sapiens
Database: Harmonizome dataset Tahoe Therapeutics Tahoe 100M Perturbation Atlas
Description: APTO-253 perturbation in NCI-H1573 cell line (Tahoe Therapeutics)
Set type: drug perturbation
Association: gene-drug perturbation associations by differential expression of gene following drug perturbation
Measurement: gene expression by RNA-seq

Increased expression (100):
TXNRD1 GRAMD1B CYP24A1 THSD4 SEMA3C LRP1B GPRC5A OSMR NAMPT PDE4D LANCL2 GCLC ELL2 CES1 NFKB1 LRBA NR3C1 DOCK5 EFNA5 SLTM RNF213 FTH1 FAM13A LAMA4 ERO1A
IMMP2L FNDC3B PM20D1 MCL1 PKM CXCL8 SHANK2 JMJD1C BCAR3 SRGAP1 PTPN12 SMAD3 PHLDB2 TBC1D22A SLC7A11 SMYD3 PTPRM GSK3B ATP2B1 PITPNC1 PHLDA1 CCSER1 TSC22D2 TNFAIP8 LGALS12
FOXP1 ADAM9 SIPA1L1 ACSL3 NEDD4L ITGB1 STK24 VMP1 MYH9 KYNU PCBP2 PLOD2 NHS CTNND1 ANKRD11 TRIO RTN4 RAB10 CEMIP TANC2 RNF149 BABAM2 MAP7 TBC1D5 YWHAZ
RICTOR SYAP1 WDFY3 HIVEP2 MYO1B DOCK1 MSN VEGFC ZNF638 DIAPH1 MAP4K4 MED13L ARHGEF12 ERRFI1 ATP11A RALGAPA2 IGFBP3 SRPK2 PDLIM5 TES STRN3 TPD52 TJP1 MACC1 AGAP1

Decreased expression (100):
EGFR, HSP90B1, TPT1, HSPA5, GAPDH, INTS6, PTMA, ACTG1, BZW1, ATP1B1, S100A10, RPL37A, RPS24, GOLGB1, RPS3, HDLBP, RPS8, CANX, EIF1, EGR1, AHNAK, KRT18, RPL31, RPL34, RPS25,
CEACAM5, AGR2, SEC31A, CAPZA2, MYL12A, SQSTM1, LAMB3, DSPP, IER3, RPS6, HOMER1, GM2A, BTG1, RPL35A, RPLP1, RPL11, HMGA1, PPIB, CD55, LRRFIP1, ARF1, RPL19, RPLP0, RPS29, GNAS,
TTC3, GFPT1, FBXO11, SPIRE1, RPL37, TMEM184B, PABPC1, RACK1, RAB1A, AHNAK2, ADAM32, SP100, TMSB10, ATF4, LRRC23, MORF4L2, HLA-B, RPS12, RPS27A, RPS23, WASF2, ANKHD1, RPS16, SRP72, CSTB,
LDHA, SLC9A1, ZKSCAN1, RSL1D1, RPL26, CALM1, CAV1, RPL38, SLC25A37, RPL8, PDIA5, ANXA2, AKAP9, H1-0, KCNMA1, S100P, HM13, EEF1B2, RPL12, ENSA, DNAJC3, SPDYA, GOLGA4, SEC61G, CAMTA1
